Shows Lead Danforth Tail GSE108803 1
Mus musculus, Enrichr library RNAseq Automatic GEO Signatures Mouse

Study: GSE108803
Set type: genes differentially expressed between conditions of a GEO RNA-seq study

Up-regulated or higher (250):
1810010H24Rik, 3110067C02Rik, 3830408C21Rik, 8030474K03Rik, 9930111J21Rik1, A630001G21Rik, Aacs, Acaa1b, Acss3, Adamts4, Alx1, Amn, Anxa8, Aplp1, Apobec3, Arhgef40, Arsg, Asap3, Asic4, Atpaf2, Awat2, Batf, BC064078, Bltp3a, C2cd3,
Cacna1g, Cadps, Camk1d, Capza1, Ccl19-ps4, Cdk5rap2, Cdk5rap3, Ceacam18, Cfap74, Chd7, Chd9, Chpt1, Clspn, Cnbd2, Col9a1, Colec12, Cpa1, CR974586.6, Crocc, Crybg3, Cyp4f15, Daam2, Ddx3y, Dis3l2, Dmbx1,
Dnajb6, Dnajc2, Dpp7, Dsg2, E130308A19Rik, Efr3b, Eif2s3y, Elac1, F7, Fbxo16, Fbxo2, Fndc3c1, Frzb, Fxyd1, Fxyd3, Fxyd4, Gamt, Gfra3, Ggt5, Ggta1, Gli3, Glyatl3, Gm10032, Gm10145, Gm10240,
Gm10254, Gm10797, Gm11627, Gm12978, Gm13288, Gm13370, Gm14387, Gm15387, Gm16236, Gm17970, Gm18180, GM20721, Gm2541, Gm28661, Gm4202, Gm43712, GM45233, Gm45234, Gm4841, Gm5431, Gm5559, Gm5819, Gm6728, Gm6863, Gm7332,
Gm7803, Gm8242, Gng3, Gpi-ps, Grm5, H2-D1, H2-K2, H2-Q6, H2-T7, Hnrnpa1l2-ps2, Ibtk, Ift140, Igflr1, Igsf6, Ikbke, Ikbkg, Il16, Insrr, Irx4, Isg15, Itpr2, Kash5, Kctd20, Kdm5d, Kif13a,
Kifc1, Kirrel2, Klf13, Klf4, Kyat1, Leng9, Leo1, Lfng, Lig1, Lrrc7, Mad2l2, Mageh1, Magel2, Mcm10, Mcm6, Mcm7, Mdc1, Med12l, Med9, Mgam2-ps, Mgst1, Mpc1-ps, Mpp3, Msrb2, Mtcl1,
Mylk3, Ncapd2, Neil3, Nek9, Nfam1, Ngfr, Nid2, Nkapl, Nodal, Notum, Nphs1, Nsun6, Ntrk1, Nup42, Oas1a, Oas1g, Oaz3, Id3, Otog, Pabpc1l2b, Parg, Parp12, Pdx1, Pex19, Pgbd5,
Pik3c3, Pla1a, Pla2g3, Plekha6, Pls3, Plscr1l1, Pltp, Pola1, Prop1, Prpf40b, Prps2, Psmd5, Ptf1a, Pwwp4a, Qprt, Rab33a, Rbm3-ps, Rhcg, Rhov, Riox2, Rnaseh2a, Rnaseh2b, Rp9, Rps2-ps13, Rps27a-ps3,
Rpsa-ps10, Rsph3b, Rtl1, Rtl8c, Samd11, Sardh, Scaf8, Septin5, Serpinb1a, Skida1, Slc16a12, Slc5a11, Slfn8, Smyd1, Snw1, Sod3, Sox8, Spata31f1d, Srcap, Srpk2, Srsf3-ps, Stat1, Syne2, Tagap1, Tceanc2,
Tcf21, Thnsl1, Tmco4, Tmem203, Tnfaip8l2, Trim80, Trmt9b, Tspan9, Ttc16, Ttll4, Txnrd3, Uaca, Usp18, Usp37, Uty, Vtn, Wdr11, Wnt11, Xpc, Zc2hc1c, Zfp1003, Zfp593os, Zfp868, Zgrf1, Zwilch

Down-regulated or lower (250):
2810047C21Rik1, A930035D04Rik, Abcc4, Actc1, Adamts16, Adcy8, Adhfe1, Akr1c19, Aldh1a3, Ambp, Ang, Anks4b, Ap1s3, Apela, Apoa5, Apob, Arrdc1, Atg16l2, Atp1b1, B4galnt2, B4galt5, Bpifb5, Ca3, Ca9, Cabp7,
Cacna1a, Capn1, Ccn2, Ccne2, Cdc50b, Cdkn1c, Chrnb1, Chst15, Cib2, Cldn3, Cldn4, Cldn6, Cldn8, Cldn9, Clip4, Clu, Cnn1, Cntnap1, Cobl, Col4a2, Coro2a, Cpm, Crb3, Cygb, Ddah1,
Defa30, Depp1, Des, Dll4, Dnah8, Dok7, Dusp3, Ecm1, Efhd2, Emilin3, Enpp2, Entpd3, Epcam, Erdr1x, Espn, Esrp1, Esrp2, F11r, F2rl1, Fam131c, Fam43a, Fblim1, Fcgr2b, Fes, Fgd2,
Fhdc1, Foxa1, Foxa2, Foxa3, Foxe1, Foxf2, Foxo6, Fstl3, Furin, Fut1, Gadd45g, Galnt3, Gata3, Gdf1, Gja4, Gja5, Glo1-ps, Gm10273, Gm10335, Gm10842, Gm12250, Gm12258, Gm14416, GM20425, Gm28551,
Gm4609, Gm6345, Gm8797, Gprc5c, Gpx2, Grb7, Gria1, Grin2c, Hmgn2-ps, Hnf1b, Hs3st6, Hspa1l, Htra3, Igfbpl1, Ihh, Il1r1, Ildr1, Inpp5j, Irf1, Itga3, Itpripl2, Kcnj2, Kcnk16, Kif12, Kif26a,
Klf5, Klk13, Krtcap3, L1cam, L1td1, Lad1, Lama3, Lmod1, Lnx1, Lrrc8c, Lsm7, Ly6a, Maf, Mapk13, Marveld2, Marveld3, Mmp24, Moxd1, mt-Atp8, Mtus1, Myo5c, Nanos1, Nfib, Nkx2-9, Nog,
Arc, Notch4, Noto, Nox1, Nr4a1, Nr5a2, Nrn1, Ocln, Osmr, Pax2, Pcsk1n, Pdgfb, Pdik1l, Pdlim7, Pdzk1, Per2, Pianp, Pid1, Plaur, Pmepa1, Ppp1r3b, Ppp2r2c, Prr15l, Psmb11, Ptch1,
Ptch2, Pvr, Pwwp4b, Rab37, Rabepk, Rasd2, Rassf10, Rell1, Ret, Rexo4, Rgs3, Rin3, Cck, Ripply3, Rnase4, Rnaset2a, RP24-243J4.5, Rps2-ps10, Sat1, Sema3g, Sema6b, Sema7a, Serpina1b, Serpine3, Serpinf2,
Sft2d1rt, Sgms2, Sgo2b, Sgpp2, Sh3gl2, Shh, Shroom1, Shtn1, Slc8a3, Smad6, Smox, Sorbs2, Sox18, Spdef, Spib, Spint2, St14, Stard6, Susd4, Syne3, Syt17, Tagap, Tcap, TCTE3, Tdrd5,
Tdrkh, Timm10b, Timp4, Tm4sf1, Tmem154, Tmprss2, Tmt1a, Tnfsf10, Tnk1, Tnnc1, Tpd52, Tpd52l1, Trim46, Trp53i11, Tspan1, Tspan11, Tspear, Tubb4a, Uchl1, Ulbp1, Vegfa, Vil1, Vstm2b, Vwa7, Wipf3
